Organism: Homo sapiens
Source: Harmonizome dataset Tahoe Therapeutics Tahoe 100M Perturbation Atlas
Set type: drug perturbation
Association: gene-drug perturbation associations by differential expression of gene following drug perturbation
Measurement: gene expression by RNA-seq

Increased expression (100):
COL11A1, COL5A2, ERBB4, TENM3, CDH6, NTM, CADM2, HCN1, UACA, HS3ST5, ITGAV, PARD3B, LDHA, ZFAND3, COL3A1, PDGFC, SAMD4A, CTNNA2, RAD51B, ADGRV1, GREB1L, FOXP2, SEMA3C, CDH10, ENO1,
CDH19, LRRC4C, HDAC9, HNRNPA1, NHSL1, ZNF608, HSP90B1, SLIT2, AKAP9, HSPA9, RPS16, HMGA2, MPG, YWHAE, RPL37, RBMS3, TPT1, PTMA, ANK2, GULP1, RPS27A, MKI67, PRKAG2, LIN28B, RPS8,
OSBPL10, RAPGEF2, LPIN2, CSNK1A1, DOCK5, CCDC138, ARHGAP15, MCL1, DDAH1, ZC3H12B, EEF2, ATRX, PGK1, DSCAM, WWC2, NCOR2, AARS1, BNIP3, RPL38, NR2F1, DNAH14, HNRNPR, PDS5A, TRPS1, UNC5C,
ZBTB35, BRWD1, FAT1, YAP1, SCFD1, CLSTN1, RPL11, MAML2, LRBA, TTC17, RBM5, EEF1A1, AFF1, RPL31, APOE, SORBS2, MGA, FGF12, PRKDC, PCNX4, CANX, MGAT5, PCLO, RPL36A, KDM3A

Decreased expression (100):
PABPC1 VIM HSP90AB1 PFN1 HSPD1 TSC22D2 SLC5A3 PEG10 NUCKS1 ARL6IP1 TMSB4X HSP90AA1 PPP1R12A VAPA GARS1 HSPA5 TCF12 RAI1 RSRC2 EMP1 EZR PPP4R1 LMAN1 POTEF HSPA1A
YBX1 SLC38A1 SLC38A2 ZNF217 SETD5 TAF1D TPX2 VPS13B COTL1 NAMPT RTN4 GSK3B GPBP1 DDX56 MED13L DLG1 TMEM165 FXR1 FBL ARHGAP12 ADAM9 OGA SEPTIN7 SLMAP KPNB1
RBM27 TMSB10 ZFR U2SURP CBX3 CDC73 SEMA3A ZC3HAV1 RPL32 SPTSSA NOP58 MAPK8 TWSG1 LYPLA1 ACSL3 FLNB EIF5AL1 SGO2 RANBP9 RPS6 MRPS6 SRPK2 STT3B SNAPC1 RAD21
SSB TNRC6B CDH4 RACK1 MYL12B RFX7 BRMS1L ARHGEF4 PIAS1 PDIA6 KMT2A CCT8 GNAS FNBP1L PJA2 TENM2 LAMB3 EIF5B NRIP1 GRB2 H1-0 MYO6 TMEM263 KMT2C KDM2A

Gene set: Temuterkib_NCI-H661
Temuterkib perturbation in NCI-H661 cell line (Tahoe Therapeutics)
